# BRD-K09602097_-666_HT29_6.0_h_10.0_um

Organism: Homo sapiens
Source: Harmonizome dataset LINCS L1000 CMAP Signatures of Differentially Expressed Genes for Small Molecules
Set type: small molecule perturbation
Association: gene-small molecule associations by differential expression of gene following small molecule perturbation
Measurement: gene expression by L1000 assay

Increased expression (82):
- DSG2 (desmoglein 2)
- PLPP3 (phospholipid phosphatase 3)
- NT5E (5'-nucleotidase ecto)
- CAV1 (caveolin 1)
- FBLN1 (fibulin 1)
- CITED2 (Cbp/p300 interacting transactivator with ED-rich tail 2)
- BEX4 (brain expressed X-linked 4)
- 1060P11.3
- RFNG (RFNG O-fucosylpeptide 3-beta-N-acetylglucosaminyltransferase)
- HOMER3 (homer scaffold protein 3)
- TNFSF10 (TNF superfamily member 10)
- PECAM1 (platelet and endothelial cell adhesion molecule 1)
- CAPG (capping actin protein, gelsolin like)
- ADA (adenosine deaminase)
- MZB1 (marginal zone B and B1 cell specific protein)
- KRT7 (keratin 7)
- CLIP1 (CAP-Gly domain containing linker protein 1)
- YPEL5 (yippee like 5)
- IQGAP1 (IQ motif containing GTPase activating protein 1)
- TNFAIP1 (TNF alpha induced protein 1)
- CAPN2 (calpain 2)
- TRDV3 (T cell receptor delta variable 3)
- SPTSSA (serine palmitoyltransferase small subunit A)
- LGALS1 (galectin 1)
- SEC14L1 (SEC14 like lipid binding 1)
- IDO1 (indoleamine 2,3-dioxygenase 1)
- COLEC12 (collectin subfamily member 12)
- P3H2 (prolyl 3-hydroxylase 2)
- NIBAN1 (niban apoptosis regulator 1)
- LAMA4 (laminin subunit alpha 4)
- CDK14 (cyclin dependent kinase 14)
- RCBTB2 (RCC1 and BTB domain containing protein 2)
- ALDOB (aldolase, fructose-bisphosphate B)
- FRY (FRY microtubule binding protein)
- ZNF331 (zinc finger protein 331)
- MAOA (monoamine oxidase A)
- GSDME (gasdermin E)
- H1-2 (H1.2 linker histone, cluster member)
- MOCOS (molybdenum cofactor sulfurase)
- TRD (T cell receptor delta locus)
- FABP6 (fatty acid binding protein 6)
- SOCS2 (suppressor of cytokine signaling 2)
- BASP1 (brain abundant membrane attached signal protein 1)
- FHL1 (four and a half LIM domains 1)
- SFRP1 (secreted frizzled related protein 1)
- GLRX (glutaredoxin)
- SPARCL1 (SPARC like 1)
- ENC1 (ectodermal-neural cortex 1)
- ALDH2 (aldehyde dehydrogenase 2 family member)
- SLC27A3 (solute carrier family 27 member 3)
- MGP (matrix Gla protein)
- CD55 (CD55 molecule (Cromer blood group))
- ENO2 (enolase 2)
- ATP10D (ATPase phospholipid transporting 10D (putative))
- GNLY (granulysin)
- APLP2 (amyloid beta precursor like protein 2)
- WNT5A (Wnt family member 5A)
- GATA3 (GATA binding protein 3)
- MYBL1 (MYB proto-oncogene like 1)
- ADM (adrenomedullin)
- AHNAK (AHNAK nucleoprotein)
- PTGS2 (prostaglandin-endoperoxide synthase 2)
- GNA15 (G protein subunit alpha 15)
- MMP12 (matrix metallopeptidase 12)
- TXNL4B (thioredoxin like 4B)
- CAMK2N1 (calcium/calmodulin dependent protein kinase II inhibitor 1)
- PEX11A (peroxisomal biogenesis factor 11 alpha)
- TRIM2 (tripartite motif containing 2)
- CXCL11 (C-X-C motif chemokine ligand 11)
- SGK1 (serum/glucocorticoid regulated kinase 1)
- CTNND1 (catenin delta 1)
- CCDC81 (coiled-coil domain containing 81)
- IL13RA1 (interleukin 13 receptor subunit alpha 1)
- IGFBP5 (insulin like growth factor binding protein 5)
- STS (steroid sulfatase)
- CLIC3 (CLIC family member 3)
- SCGB2A2 (secretoglobin family 2A member 2)
- PRG2 (proteoglycan 2, pro eosinophil major basic protein)
- RHOB (ras homolog family member B)
- RAB31 (RAB31, member RAS oncogene family)
- PBX3 (PBX homeobox 3)
- STC1 (stanniocalcin 1)

Decreased expression (90):
- ADGRG2 (adhesion G protein-coupled receptor G2)
- ANP32E (acidic nuclear phosphoprotein 32 family member E)
- ARL6IP1 (ARL6 interacting reticulophagy regulator 1)
- ASPN (asporin)
- ATP5F1E (ATP synthase F1 subunit epsilon)
- ATP5ME (ATP synthase membrane subunit e)
- BEX3 (brain expressed X-linked 3)
- BIN1 (bridging integrator 1)
- BPHL (biphenyl hydrolase like)
- CACYBP (calcyclin binding protein)
- CALML3 (calmodulin like 3)
- CBX3 (chromobox 3)
- CD24 (CD24 molecule)
- COX17 (cytochrome c oxidase copper chaperone COX17)
- COX5A (cytochrome c oxidase subunit 5A)
- CXCL14 (C-X-C motif chemokine ligand 14)
- DCN (decorin)
- DDX39A (DExD-box helicase 39A)
- DLD (dihydrolipoamide dehydrogenase)
- DYRK2 (dual specificity tyrosine phosphorylation regulated kinase 2)
- ELOC (elongin C)
- FABP5 (fatty acid binding protein 5)
- FAM162A (family with sequence similarity 162 member A)
- FCGBP (Fc gamma binding protein)
- G3BP1 (G3BP stress granule assembly factor 1)
- GGCT (gamma-glutamylcyclotransferase)
- GNAS (GNAS complex locus)
- GPX2 (glutathione peroxidase 2)
- GTPBP8 (GTP binding protein 8)
- HAMP (hepcidin antimicrobial peptide)
- HOXA10 (homeobox A10)
- HPRT1 (hypoxanthine phosphoribosyltransferase 1)
- HSPA1A (heat shock protein family A (Hsp70) member 1A)
- IGHM (immunoglobulin heavy constant mu)
- JPT1 (Jupiter microtubule associated homolog 1)
- KRT10 (keratin 10)
- KRT14 (keratin 14)
- LAPTM4B (lysosomal protein transmembrane 4 beta)
- LGALS3BP (galectin 3 binding protein)
- LPL (lipoprotein lipase)
- LRRFIP1 (LRR binding FLII interacting protein 1)
- LSM5 (LSM5 homolog, U6 small nuclear RNA and mRNA degradation associated)
- LTB (lymphotoxin beta)
- LUC7L3 (LUC7 like 3 pre-mRNA splicing factor)
- LUM (lumican)
- LYPD1 (LY6/PLAUR domain containing 1)
- LYPLA1 (lysophospholipase 1)
- MARCKS (myristoylated alanine rich protein kinase C substrate)
- MATN2 (matrilin 2)
- MBNL1 (muscleblind like splicing regulator 1)
- MBP (myelin basic protein)
- ME1 (malic enzyme 1)
- MLEC (malectin)
- MOXD1 (monooxygenase DBH like 1)
- NDUFB1 (NADH:ubiquinone oxidoreductase subunit B1)
- NRIP1 (nuclear receptor interacting protein 1)
- NUP62 (nucleoporin 62)
- NUTF2 (nuclear transport factor 2)
- PAICS (phosphoribosylaminoimidazole carboxylase and phosphoribosylaminoimidazolesuccinocarboxamide synthase)
- PKN2 (protein kinase N2)
- PLK1 (polo like kinase 1)
- PPA1 (inorganic pyrophosphatase 1)
- PRDX2 (peroxiredoxin 2)
- PSMG1 (proteasome assembly chaperone 1)
- PTGDS (prostaglandin D2 synthase)
- RBM3 (RNA binding motif protein 3)
- RCN2 (reticulocalbin 2)
- RNASET2 (ribonuclease T2)
- RPA3 (replication protein A3)
- RPL26L1 (ribosomal protein L26 like 1)
- RPL27A (ribosomal protein L27a)
- RPL36AL (ribosomal protein L36a like)
- RPL37A (ribosomal protein L37a)
- RPS11 (ribosomal protein S11)
- RPS21 (ribosomal protein S21)
- SEC61G (SEC61 translocon subunit gamma)
- SKIC8 (SKI8 subunit of superkiller complex)
- SLC75A1 (solute carrier family 75 member 1)
- SLIRP (SRA stem-loop interacting RNA binding protein)
- SLPI (secretory leukocyte peptidase inhibitor)
- SNRPF (small nuclear ribonucleoprotein polypeptide F)
- SOX9 (SRY-box transcription factor 9)
- SPINK1 (serine peptidase inhibitor Kazal type 1)
- SRPX (sushi repeat containing protein X-linked)
- SSR1 (signal sequence receptor subunit 1)
- SYNCRIP (synaptotagmin binding cytoplasmic RNA interacting protein)
- TSPAN3 (tetraspanin 3)
- TUBB2A (tubulin beta 2A class IIa)
- TUBB2B (tubulin beta 2B class IIb)
- USP22 (ubiquitin specific peptidase 22)
